Perturbed factor: ZNF395 (DataSet_02_69)
Species: Homo sapiens
Database: KnockTF
Method: differential expression after knockdown or knockout of a transcription factor or cofactor; direction is not given

Most changed genes, in the source's order (500):
LILRB1, DPP6, CHRFAM7A, KRT78, PARVG, B4GALT6, GRIK3, B3GALT5, CHIT1, SCHIP1, PSD3, CHRNA3, PODN, PRDM6, DPYSL5, TNS4, LILRB4, DNAH6, SRL, PADI1, INSYN2B, ADA2, PRELP, ALOX15, CDYL2,
NOS1, PKD1L1, TNC, ZHX2, RUFY4, EMX2OS, PAWR, CFTR, MPPED2, RAPGEF4, SHE, KCNQ2, TBC1D9, KLHL31, PROM2, GASK1B, AP1M2, EPB41L4A, ITIH3, TNR, AUTS2, CD300LG, ZMAT4, ABCA9, BMPER,
LOC100240735, CALCRL, ISM2, PRTG, KCNJ18, TFPI2, INMT, EPS8, MOG, APOA2, RASGRF1, MGP, ZNF462, SLC5A10, CYP4X1, TUBA3E, ENOX1, LMO3, RIPOR2, LPAR6, PSG11, GGTLC2, GPC5, ATP6V1G2, AGXT,
DTX1, FBXO40, ALOXE3, OR4D9, SPRR3, SLC22A6, SLC22A2, NLRP3, TRIM6-TRIM34, SIRPB2, ESR1, EFEMP1, BCL11A, BAALC, FAT3, KLK5, NAALADL2, RNLS, LOC100130950, CCKBR, MTUS1, LPP, COL16A1, TFAP2C, SEPTIN4,
DNAH2, AZGP1, PLCB4, DCLK1, RGS8, RSPH10B, TAGAP, WFDC1, KRTAP10-10, B3GAT1, GJA4, IL1RAP, PDE6A, KRT6A, PTPN3, RDH8, DOCK1, ROBO4, KRTAP10-11, GARIN1B, ABCG4, BMP7, KCNC2, CCL25, FAM20C,
ABCG5, UMOD, CLEC5A, CCDC68, BDH1, MDGA1, FER1L4, GRAMD1B, SLC34A1, MRO, PAQR5, ZMYND15, IL22RA1, SYT8, GOLGA6A, LRRC15, CD34, TMEM132C, MAB21L2, NANOS2, ETV3L, SPSB4, JAG1, SLC9A7, CCN6,
COL27A1, CELSR1, EPB41L3, DDX25, CYP4F22, EPHA1, SLC9A9, KLK9, NR5A2, CHRNG, PCBP3, GPR32, GLB1L3, BNC2, PYY, PLA2G10, LGI1, GNLY, PRG4, ATP10B, ANGPTL2, CELA3A, CYP39A1, TDRD10, ALB,
SLC38A11, OR10P1, CTNNA3, GOLGA6B, CHST8, SPNS3, CRX, LILRB5, TRIM31, DIPK2B, PCDHA4, HLA-DOA, CRIP3, MS4A4A, CHRNA6, GRIN2A, RYR2, PRPS1L1, FGF8, C2orf72, CYP1A2, NLRP7, PKD2L2, GBX1, OVOL1,
SLC4A4, UST, CLIC5, PRRX1, PTGFR, CCN3, SPEF2, TIAM1, CACNA1D, ENPP6, GSDMA, STOX2, FUT7, KCNMB2, LORICRIN, RAX, LAIR1, KRTAP17-1, CAMK2B, USHBP1, ATP1A2, HAL, ARSJ, KRT19P2, CLMB,
C9, MAF, LOC388942, POU5F2, ATP6V1B1, BARX2, CGNL1, WDR87, NEFL, OR1K1, CRIP1, CIROZ, NLRP12, SACK1C, VRTN, CSH1, SFRP2, SOX7, HS3ST4, CALHM3, LOC339803, NHERF4, RAET1K, F2, FMO1,
ANOS1, MSH4, RIMS4, DSG3, GCM1, CCDC40, ZAN, PLOD2, SPMIP6, BDKRB2, RIMKLA, UMODL1, ASB18, WBP2NL, GCNT1, KRTAP24-1, GPX6, FLJ45079, OR11A1, DBIL5P2, SSX4B, ELN, JPH1, ANKK1, ACTL6B,
SFTPB, MYADML, GPX2, FHL1, RBP1, AMDHD1, SEMA3D, POU5F1P3, RPH3A, PLA2G2D, IRF5, ADCY2, ACSS3, GRM4, NRN1, SLC26A5, POTEC, KLHL33, MAGEB16, GRM7, CSH2, TDO2, PRG3, ANK2, OR7A17,
TRARG1, FAM99A, CDH1, ZFP2, TBC1D29P, LIMS3, MRGPRF, KLK3, FCAMR, FRMPD1, CACNG4, IRAK3, CEACAM4, PRMT8, WWC1, DPYSL3, CRHR1, AMOT, MYO5C, SLC13A5, SLC47A1, PADI3, JPH2, CA10, ACAN,
LRRC38, SNX7, CADPS, PRSS12, SCNN1B, GARIN3, TTLL6, DNAI2, VAT1L, ERBB4, RGS6, ARSI, PAX5, SMCR5, HLA-L, PIK3R5, GALNT17, GCGR, CSDC2, C16orf54, PLXNA4, SLA2, FA2H, KCNIP3, ALDH3B2,
COL4A6, LOC100289650, IGLL5, LRP2, LCT, CBLIF, SIGLEC7, CAPN11, CCDC85A, P2RY10, LMX1B, C10orf67, LOC730668, SHISA9, RNF186, HCST, CTTNBP2, TBX3, SLC25A47, SLIT2, KRT9, CYP4F8, COL25A1, ADAM32, CREB3L3,
LILRP2, MGLL, CHADL, ENAM, ME3, SGSM1, PSG3, COL2A1, SEMA3E, LEP, S100A14, DACT2, DNAJB13, VCAN, WFDC2, MBP, LGI3, KCNN2, ARK2C, TMEM174, SLC22A11, MYOM3, FAM153A, CX3CL1, CCT8L2,
SLC5A11, ADAM7, PAG1, OPRK1, DSP, NINL, ZNF423, PPY, GABRA4, HGFAC, WNT5A, STEAP4, CATSPERB, SOX3, UNC80, POU4F2, DMP1, ADAMTS15, CTNND2, NSG2, KRT75, CTAG1B, MUC6, KRTAP5-3, ABCA4,
PCDHA2, ELOA2, ADH1C, PCDHAC1, GLOD5, ANKRD53, KCNQ5, GREB1L, FLJ42393, LAMA4, MYL7, LENEP, SEZ6, SMO, LOC284632, DAO, MYOC, ST3GAL6, NTN1, SGCE, FBP2, DMKN, CYP2A6, UPK2, ZFP28,
USH1C, BEAN1, AIF1L, GABRG2, ZNF835, MATN3, HUNK, NPAS3, RET, GPR179, C1QC, CHRND, CCKAR, GEM, LOC100128398, ENPP7, RHCG, USH2A, COL20A1, CLNK, RFX4, AGXT2, DDC, MYCBPAP, FNDC7,
FCRL5, GDNF, IGSF22, ZNF829, CCL3L3, COL5A1, RXFP4, IGLL1, CIMAP1A, EPN3, F3, PLD5, AK7, ATXN1, NUAK1, NMNAT2, NRG2, CLMN, AQP2, MRGPRD, TAFA3, ZNF471, CD4, TREML1, FGF1
